Organism: Homo sapiens
Source: Enrichr library Disease Perturbations from GEO
Set type: genes differentially expressed in disease samples or models against controls
Resource: http://www.ncbi.nlm.nih.gov/geo/

Up-regulated or higher (278):
ABRACL, ACTG1, ACTR3, ADAR, ADM, AFG3L2, AIDA, ALDH2, ALDH9A1, ALDOA, ANP32E, ANXA1, ANXA2, ANXA2P2, ANXA4, AOC1, ARL6IP1, ARPC2, ARPC3, ASAP2, ASS1, ATP1B1, ATP1B3, ATP5F1A, ATP5F1B,
ATP5F1C, ATP5MK, ATP6V1A, B4GALT5, BLCAP, BNIP3, BST2, C12orf75, C2CD4A, CALM2, CARMIL1, CBX3, CCAR1, CCDC43, CCDC6, CCNB1, CCT2, CCT3, CCT6A, CCT7, CD24, CD47, CD63, CDK2AP1, CEBPB,
CEP55, CFL1, CHST15, CKS1B, CKS2, CLDN1, CMPK2, COL4A1, COX6C, CP, CSNK2B, CTHRC1, CXCL9, CXXC5, CYAT1, CYFIP1, DCAF6, DEFB1, DEGS1, DEK, DNAJA1, DPPA2, DSP, DYNLL1, DYNLT3,
E2F3, EGFR, EIF2AK1, EIF4H, ELAVL2, ELOC, ELOF1, ELOVL7, ENO1, ENOPH1, EPCAM, ERH, ERO1A, FAT1, FOXD1, GALNT11, GAPDH, GARS1, GGCT, GINS1, GLRX, GNG5, GPRC5A, GPX3, GTF3C6,
H19, H2AZ1, H4C3, HDGF, HK2, HLA-A, HLA-C, HMGB2, HNRNPA3, HNRNPAB, HOXC6, HSD17B10, HSP90AA1, HSP90B1, HSPA8, HSPD1, HSPH1, IDO1, IER2, IFI30, IFITM1, IFITM2, IFITM3, IGFBP3, IGHG2,
IGK, IGKC, IRF2BPL, IRX3, ISG15, JPT2, KCMF1, KPNA2, KPNB1, LAMA5, LAMC1, LANCL2, LBR, LDHA, LDHB, LGALS3, LINC00621, LOC100288985, LOC100505497, LOC100505937, LOC100507625, MELK, MIF, MIR1244-3, MMADHC,
MRPL18, MRPL3, MT-ATP6, MT-CO1, MT-CO2, MT-ND2, MT-ND4, MT2A, MTHFD2, MTIF2, MX1, NACA4P, NAPSA, NCOA7, NDC80, NDRG1, NDUFA1, NDUFS6, NFKBIZ, NLRP2, NNMT, NPM1, NUCKS1, NUSAP1, OAT,
ODC1, OLA1, PABPC1, PABPC3, PCLAF, PCNA, PDIA3, PDIA6, PDLIM1, PFKFB3, PGAM1, PGK1, PHYH, PLOD2, PLS1, PPA1, PPIA, PPIB, PPM1B, PPP1CB, PPP1CC, PRC1, PRDX1, PRR11, PSAP,
PSAT1, PSMA4, PSMA6, PSMA7, PSMB5, PSMD14, PTP4A2, PTPRO, RAB10, RAB5IF, RAN, RAP2B, RASSF3, RFC4, RHOXF2B, RHPN2, RNF149, RPL22L1, RPN2, RRM2, RTN4, RUMY4, S100A10, S100A2, SAMD12,
SCRN1, SDCBP, SEMA4B, SERBP1, SFN, SKA2, SLC25A3, SLC25A5, SLC38A1, SLC39A10, SLIT2, SNRPB, SNRPD3, SNRPG, SOD1, SPCS1, SPP1, SRP9, STARD7, STAT1, STAU1, STK24, SUMO1, SUMO2, TAX1BP3,
TFRC, TM4SF1, TM9SF2, TMBIM6, TOP2A, TUBA1B, TUBA1C, TUBB, TUBB4B, UBA52, UCP2, UQCRFS1, VAV3, VCL, VDAC2, VEGFA, VMP1, VNN1, VOPP1, WARS1, XPOT, YBX1, YWHAB, YWHAE, YWHAG,
YWHAQ, YWHAZ, ZWINT

Down-regulated or lower (322):
MT-ND3, PWWP3B, XIST, AMT, SELENOP, RPS9, ST13, IL1R1, MSX1, TCF4, UQCRH, JUN, SPSB3, P2RY14, PEG3, TMEM200A, MYL6, PGRMC1, RPS4X, BTAF1, RPS25, MYLIP, RPS16, TCERG1, F3,
RCN1, RBL2, KCTD12, RPS15A, PAMR1, RPS27A, PGGHG, TOMM7, DYNC1I1, CDK5RAP3, RPL14, RBM5, LIMS3-LOC440895, HMGN3, C12orf57, RPL30, NSA2, LOC100505650, RPL9, KIZ, GJA1, REV3L, RPL24, RPL27A, RPL10,
RPL41, ID3, RPS20, NSUN5P2, ITM2B, EHF, RPS3A, FOSB, WDR82, PABPC4L, RPL11, LBH, HOXB3, RPS12, PKD1P1, WIF1, HERPUD1, GOLGA8H, MIR23AHG, RPL22, VIM, LUM, PAN3, GOLGA8A, KHDC4,
SDR39U1, RPL31, RPL19, EEF1G, MORF4L1, ZRANB2, RPL3, SOX17, SACM1L, RPS18, RPS14, HNRNPA1, SCGB2A1, RPL21, RPLP0, UBC, EMX2, CXCL12, BDH2, CTSH, ID2B, THUMPD1, SARAF, RGL1, BEX3,
SMAD9, GTF2IP1, BEX2, SGSM2, PILRB, UBE4A, H3-3B, TXNIP, FGF9, RPL13, SNHG1, LOC100506948, RPL29, ALDH1A2, FAM156B, VPS51, CIRBP, UBB, DUSP2, PALLD, GOLGA6L5P, RESF1, TOP2B, IGFBP7, RSRP1,
CUTA, WNT5A, RPL15, EIF3E, RPL13AP6, TUBA1A, GABRP, WASH3P, SLC39A6, RPS23, CCN2, SKP1, ZFP36, DDX17, RPS21, ANAPC4, ADAMTS8, TIA1, FOS, SPARCL1, RPL7A, NBPF15, RPS17, RPS3, DUSP1,
MATN2, PKDCC, TSTD1, SFRP4, CLU, KLHDC2, NBPF14, ACADVL, COL27A1, SLTM, NDN, RPL36AL, WDR6, RBM24, CSRP1, ACAD11, TPT1, NOP53, UBA3, SIDT2, SERINC5, ARMCX6, NR4A2, SLC47A1, COL1A2,
EEF1D, EEF1B2, ACTA2, RPL13A, SRSF5, LIMS3, ST3GAL5, RASD1, OLFML3, COL3A1, RPL4, SAT1, RPS19, RPSA, HMGN2, SCML1, RPL5, SF3B1, ELP3, ESR1, NOTCH2NLA, LUC7L3, RPL7, NTN4, TST,
ERRFI1, FMOD, GPRASP2, CCN1, SRSF11, EDNRA, RPS13, DDX39B, RPS29, TSC22D1, ID4, ENTREP1, MICU3, TCIRG1, PAM, SPIN1, D2HGDH, IRS1, RPL12, TCEAL4, TMSB4X, NISCH, RBMX, ACSL5, BTBD6,
ID2, EEF1A1, STX18, GASK1B, RPS8, RPS14P3, RPS7, CPED1, EGR1, PRNP, ANKRA2, ATRAID, RSL24D1, PNISR, EEF2, SLC40A1, SHLD2, NBPF9, MLPH, SMDT1, ADA2, COX4I1, IER3, SPATA20, NDNF,
RPL23A, RPS28, SCGB1D2, ENOSF1, NACA, DLX6-AS1, MMP7, SRSF2, MTCH1, PFDN5, RHEX, ZNF266, ZFP36L2, PCDH18, RPL10A, APCDD1, RPL32, TMA7, GAS6, SDHAP2, METTL3, SRSF7, RPL34, ASRGL1, RPL17,
DLX5, PGR, MMP26, DCN, RPS2, RPL39, FAM169A, OSR2, IFT20, BEX1, ENGASE, RPL6, SCGB3A1, EIF3L, ENPP3, CD81, RPLP1, SLC25A36, CNTN3, PLPP1, ELAPOR1, FTH1P5, RPS27, MORF4L2, FYB2,
PIGR, UCA1, CCNL2, RPL27, NPTN, ARGLU1, LOC100131564, RPS11, LOC100505776, QARS, FAU, RPS5, PAPSS1, RPL35, HNRNPH1, ENPP2, NXN, DDX5, TMEM258, BMI1, SRSF6, SELENOW

Gene set: endometrial cancer DOID-1380 human GSE17025 sample 849
Study: GSE17025
